Organism: Homo sapiens
Source: Harmonizome dataset LINCS L1000 CMAP CRISPR Knockout Consensus Signatures
Set type: gene perturbation
Association: gene-gene associations by differential expression of gene A following perturbation of gene B
Measurement: gene expression by L1000 assay

Increased expression (250):
S100A7, GRB7, S100A9, ADM, S100A8, DAXX, CAMK2N1, CLEC2B, HSPB1, TMEM45A, EIF5A, PI3, RGCC, FCGBP, PLK1, SLC16A1, EDN3, LOXL2, ANXA1, HEY1, ETFB, KRT14, CXCL14, ZNF395, CD93,
CLTB, KRT17, VSNL1, PDE4B, MT1X, CA2, GBP2, AK4, INA, MARCKS, MMD, HSD11B2, MTUS1, OPHN1, FSCN1, CXADR, LINC00623, CD36, NTRK2, CLDN8, COL3A1, AKR1B10, SERPINA3, IL32, ACKR3,
MX2, MT1F, HOXB7, RNASET2, PRAME, PEG3, SSR3, C3, SRGN, CHP1, GJA1, SCD5, STOM, MAFB, EEF1A2, ROBO1, MME, EVI2A, SPRR3, KYNU, SPRR1B, SLC35G2, CRABP1, AQP3, IL1RN,
WDR7, METRN, DHRS3, FGB, EGLN3, GABRP, MT1G, MMP11, ISG15, CSTA, MAL, SCGB2A2, CA4, ID3, CD53, MAB21L2, LRRN3, GYPC, CA12, MKNK1, CFD, SPARC, MT1HL1, XPO7, EFNA5,
SLC39A14, ADAMTS5, LYPD3, KLK10, COL15A1, KRT6B, CD248, LCP1, F3, NELL2, TUBB2A, ACTG2, MT1H, SERPINA1, CHN1, LOX, TWIST1, DHRS9, CIAO3, NDUFB5, LAMA4, CHRNA3, SLC5A6, TRIM29, ETHE1,
EIF2S3, CALML3, RARRES1, L1CAM, LMO2, CD200, THBS2, GIMAP4, RBMS1, NEDD9, NEFM, SLC2A5, EFNA1, IDH2, KRT5, PDE2A, EIF4EBP1, NRCAM, AHNAK2, ISG20, RGS4, ITIH2, PLPPR4, KRT23, PODXL,
CST6, PCOLCE, PLEKHJ1, GREM1, COX4I1, AIM2, SPRR1A, F13A1, IKBKE, HOPX, PIGP, PLAUR, UQCRH, FNDC3B, KRT6A, SHC1, THBD, RRAS2, RAPGEF5, KCNN4, NID1, TSPAN3, MBD2, HLA-DRB1, VNN2,
IRAK3, NT5E, HSP90B2P, AKAP12, PDE8B, RGS5, CXCL8, EFNA3, ADAT1, RNF125, F12, SPINK5, SERPINB3, FGF1, SERPINB5, SMAD2, RCBTB2, MRPS16, KDSR, PPA1, LY96, GUCY2C, STMN2, SAT1, CRABP2,
CD74, PDZK1IP1, GIMAP6, SCN3B, SDC2, THY1, UQCRC2, MFAP5, MEN1, INHBB, FRZB, LPAR6, ACTA2, HSPA6, PELI1, MRPL19, TXNL1, MDFIC, SPARCL1, ARNT2, KCNJ2, MAP2K6, DEFB1, GNLY, CLCA4,
PGAP3, CADM1, ITIH5, HLA-DOB, NINJ1, PLVAP, CXCL12, FKBP5, CEACAM7, HCRT, SNAP25, FAR2, LYVE1, HIGD2A, MKNK2, TRAF3IP2, FSD1, GDF3, DUOX2, KARS1, GPRC5B, THEMIS2, CCL5, LITAF, DSP

Decreased expression (249):
AGR2, ASNS, CHAC1, PDGFC, ANXA3, CD9, TSPAN8, MAP7, MAGED1, PRKCZ, CRISP3, NOTCH2, MYB, STK26, ZBTB18, LEF1, TPSAB1, CTSZ, ELN, KRT19, PHACTR2, CEACAM6, FIS1, AUTS2, MYO5C,
TIMM17B, TACSTD2, SMAD7, NOTCH2NLA, GNA11, IRX5, AZGP1, STK38, MET, G0S2, PFKM, KAZN, PLAAT3, DDAH1, CPB1, COL4A3, NAV3, ANKRD10, SYNE1, RERE, HMGB1, ALDH2, RIT1, ZSCAN18, CALCA,
SIX1, NBPF10, TTC39A, SLC19A2, MSMB, PLBD1, SC5D, CREB1, SKIC2, QPCT, SIRT3, PCP4, NXN, AKR1C3, CTBP2, BAZ2B, NPY, DBF4, NUMA1, TIMP1, SSBP2, CD81, RXRA, SORL1, KIF5B,
ADO, SLC7A5, PKD2, CTH, REEP1, GRSF1, PRDX2, HGF, LGR4, RHOBTB3, S100A11, DYNLL1, PPM1B, CLGN, EFNB2, TRRAP, PPM1H, TSPAN12, CMTM6, SERPINE2, TSPYL5, MSL2, SMARCA4, KANK2, SPRY2,
ENPP4, JMJD6, RPS6KC1, MLPH, HMGN3, S100P, ARHGAP22, BASP1, MAGEB2, TFPI2, NYNRIN, LGR5, TSPYL1, DEPTOR, SOAT1, MPRIP, EDRF1, ME1, HNRNPH3, MYO6, ITGBL1, KLK2, NACC2, NINJ2, GPX3,
CYP39A1, SUCO, PRUNE2, EIF4G3, PILRB, GATA6, CCNG2, HNRNPA2B1, KMT5B, GSTA4, NPC2, FGFR3, CIT, CCND2, MAP9, UGCG, KCNE4, NKTR, SRSF7, SLC3A1, SMG7, CHKB, ECHDC2, PPP1R3C, TUBGCP3,
SLC44A4, NADK, EML3, NISCH, UBP1, SLCO1B3, SFRP4, TRIB2, TUG1, TRIM37, TRIO, PIN1, THAP9-AS1, PEG10, CDC20, RETREG2, ADD1, RRBP1, DVL1, LUC7L3, MTCL1, SQLE, PLCB3, CDK8, TBC1D16,
CCDC92, HSPA4L, CAPN1, H2BC12, C2CD2, OAT, DIXDC1, RAB8A, MAPKBP1, SRRT, NECTIN3, HMGB3, S100A4, SLC14A1, SEC16A, SMURF2, CST3, FIP1L1, SH3BP4, IRF4, ARGLU1, TPD52L1, ARHGAP29, ATG4B, GSTT1,
NDNF, ABCB6, FBXL5, YKT6, UAP1, BCAT2, CRY1, NPY1R, P4HTM, ABCC4, PLCB4, TFAM, PSPH, PPM1A, TJP2, DPF2, GSAP, GATA2, GCLC, RAD23B, YME1L1, IFRD1, PTP4A3, MICAL2, CCL19,
TULP4, CDS1, GPSM2, ABCC5, DACH1, HDC, CUX1, P3H2, LAMP1, NEFH, ZDHHC11, SIAH2, PIAS3, CNPY3, UPF3A, FMO2, CHKA, RPS4Y1, HNRNPDL, SLIT2, TRMT5, H1-0, CXCL9, ACSL3

Set: ITGB3
integrin, beta 3 (platelet glycoprotein IIIa, antigen CD61). The ITGB3 protein product is the integrin beta chain beta 3. Integrins are integral cell-surface proteins composed of an alpha chain and a beta chain. A given chain may combine with multiple partners resulting in different integrins. Integrin beta 3 is found along with the alpha IIb chain in platelets. Integrins are known to participate in cell adhesion as well as cell-surface mediated signalling. [provided by RefSeq, Jul 2008] (NCBI Entrez Gene Database, 3690)
Link: https://ncbi.nlm.nih.gov/gene/3690
